Organism: Mus musculus
Source: Enrichr library RummaGEO DrugPerturbations 2025
Set type: genes differentially expressed after treatment with a drug or compound
Resource: https://rummageo.com/

Up-regulated or higher (48):
- Abhd12 (abhydrolase domain containing 12)
- Adar (adenosine deaminase, RNA-specific)
- Baiap3 (BAI1-associated protein 3)
- Batf2 (basic leucine zipper transcription factor, ATF-like 2)
- Clcn7 (chloride channel, voltage-sensitive 7)
- Dchs2 (dachsous cadherin related 2)
- Dhx58 (DExH-box helicase 58)
- Dock8 (dedicator of cytokinesis 8)
- Eif2ak2 (eukaryotic translation initiation factor 2-alpha kinase 2)
- Eloa (elongin A)
- Fat4 (FAT atypical cadherin 4)
- Gab2 (growth factor receptor bound protein 2-associated protein 2)
- Gpr107 (G protein-coupled receptor 107)
- IFI27L2
- Ifi35 (interferon-induced protein 35)
- Ifih1 (interferon induced with helicase C domain 1)
- Irf9 (interferon regulatory factor 9)
- Lpl (lipoprotein lipase)
- Mafb (MAF bZIP transcription factor B)
- Mov10 (Mov10 RISC complex RNA helicase)
- Nmi (N-myc (and STAT) interactor)
- Ogfr (opioid growth factor receptor)
- Parp10 (poly (ADP-ribose) polymerase family, member 10)
- Parp9 (poly (ADP-ribose) polymerase family, member 9)
- Reps2 (RALBP1 associated Eps domain containing protein 2)
- Samd9l (sterile alpha motif domain containing 9-like)
- Samhd1 (SAM domain and HD domain, 1)
- Scn7a (sodium channel, voltage-gated, type VII, alpha)
- Sp100 (nuclear antigen Sp100)
- Stat1 (signal transducer and activator of transcription 1)
- Stat2 (signal transducer and activator of transcription 2)
- Sytl5 (synaptotagmin-like 5)
- Tap1 (transporter 1, ATP-binding cassette, sub-family B (MDR/TAP))
- Tapbp (TAP binding protein)
- Tceanc2 (transcription elongation factor A (SII) N-terminal and central domain containing 2)
- Tgfbrap1 (transforming growth factor, beta receptor associated protein 1)
- Tmem156 (transmembrane protein 156)
- Tor3a (torsin family 3, member A)
- Trafd1 (TRAF type zinc finger domain containing 1)
- Trim26 (tripartite motif-containing 26)
- Trim56 (tripartite motif-containing 56)
- Ttc17 (tetratricopeptide repeat domain 17)
- Uba7 (ubiquitin-like modifier activating enzyme 7)
- Ube2l6 (ubiquitin-conjugating enzyme E2L 6)
- Usp46 (ubiquitin specific peptidase 46)
- Xaf1 (XIAP associated factor 1)
- Zc3hav1 (zinc finger CCCH type, antiviral 1)
- Znfx1 (zinc finger, NFX1-type containing 1)

Down-regulated or lower (65):
Aldh16a1, Anp32a, Apex1, Aprt, Banf1, Cdk4, Cdk5rap1, Cmc2, Ctxn1, Dctpp1, Ddx39a, Dap3, Eda2r, Eif4ebp3, Eif5a, Fastk, Fkbp4, Gdi1, Glo1, Gls2, Haus5, Hmbs, Hnrnpa2b1, Ier2, Ifrd2,
Ilf2, Josd2, Lrwd1, Luc7l, Man2c1, Matn1, Mrpl17, Mrpl27, Nkx3-1, Nprl2, Nubp1, Oaz1, Pafah1b3, Pagr1a, Phpt1, Pkn3, Ppil1, Prelid1, Prim1, Prmt1, Psrc1, Pycr2, Rab24, Rab44, Rabggta,
Rgl2, Slc19a2, Slc25a3, Slc37a4, Slit3, Srrt, Srsf2, Sun5, Tacr1, Timm44, Tk1, Tmem181a, Trappc5, Trp53, Yeats4

Gene set: GSE133683 3 V 5 DOXORUBICIN MOUSE
Study: GSE133683
